Organism: Homo sapiens
Source: Harmonizome dataset NIBR DRUG-seq U2OS MoA Box Gene Expression Profiles
Set type: drug perturbation
Association: gene-drug perturbation associations by differential expression of gene following drug perturbation
Measurement: gene expression by RNA-seq

Increased expression (2):
- RHOG (ras homolog family member G)
- FES (FES proto-oncogene, tyrosine kinase)

Decreased expression (3):
COTL1, RPL32, MCAM

Set: BD-82-NF37_10uM
Dose=10uM (Novartis)
